Increased resistance to drug in THP-1, AZD5576 (CDK9i) 150.0 nM
Homo sapiens, BioGRID ORCS

KO of the hit gene results in increased proliferation in the presence of the CDK9 inhibitor AZ5576

Cells: THP-1 (Monocytic Leukemia Cell Line)
Setup: Drug Exposure, 21 Days, AZD5576 (CDK9i) 150.0 nM
Phenotype: response to chemicals
Library: GECKO v2 (CRISPRn, knockout, Cas9)
Format: Pool, positive selection
Genes scored: 21701
Analysis: MaGeCK
Hit criterion: Score.2 (p-Value) < 0.1 AND Score.4 (sgRNA number) > 3.0
Study: Vervoort SJ (2021), PMID 34004147

Hits (1450):
SMARCD2, ARID1A, INTS12, SMARCB1, NDUFS2, CAD, ATP2A2, PDCD2, PSMG2, TSEN2, CARS2, ZNF592, INTS6, PFN1, GFM1, THAP12, CDC45, POLG, SCO2, DAP3, MRPL27, MTG1, IARS1, FPGS, AIFM1,
SUPV3L1, PSMB7, MRPL23, GMPPB, HSD17B10, RARS2, POLR3B, COA7, BUB3, NAA10, PRELID1, DOLK, MRPL34, UROD, FNTB, GATB, WDR59, ATP6V1B2, ZCRB1, POLR2D, PHB2, ZRSR2, MRPS11, ITPRIPL2, ELP6,
SLC7A5, COA5, BAK1, LONP1, TUBB, MRPL45, WDR4, NOPCHAP1, MRPL21, COX7B, SLC29A1, NIPBL, MRPL57, LARS2, LETM1, TTC27, DR1, PTDSS1, CTU2, RAB10, FAU, GFER, COX5A, DNLZ, MRPS12,
UNC45A, KAT5, NDUFV1, MRPL33, VEZT, YARS2, MRPL32, FNBP4, CDIPT, MRPL43, TDP2, DHX15, CENPA, TAF3, DHODH, AHCY, ADAT2, EED, WDR18, COQ4, TAF8, RPS17, IMPDH2, DDX49, TAFAZZIN,
GLS, DAD1, NDUFB6, NARS2, WASHC1, PRMT1, PTPA, GLRX5, EXOSC3, MTO1, UQCR10, EIF4A1, GATC, PTPMT1, SDHC, CELA2B, STAG2, NAT16, RBBP6, MRPL36, USP7, COASY, CIAPIN1, MTHFD1, ATP5MF,
CTCF, RPS6KA5, MRPL13, MASTL, TARS2, FBXO11, SEPSECS, RPL37, NARS1, KTI12, CMPK1, MRPL49, DEFB114, HCCS, CYP4F2, ARID1B, TRMU, SMG5, NDST4, WDR24, GTPBP10, CDK6, NDUFA6, ZNF699, MRPL39,
CHTF8, COQ2, COX6C, UCK2, MRPS17, POLD2, BCS1L, SOD2, PFDN5, ATP6V0C, DDX55, MRPL3, EEF2, MIOS, EIF2B3, RBFA, SEH1L, VHL, DRAP1, KDM1B, TASOR2, TAF12, AARS2, TRARG1, NOXO1,
NDUFA13, HNRNPD, ASH2L, CDC23, STAU1, EIF2B5, MYC, NDUFS5, RBM7, NDUFAF7, ATP5F1D, CARM1, TAF7, RNF111, CDIN1, AASDHPPT, ELP2, TNPO1, UQCRC1, FARSA, COX15, DHFR, TSR2, MYH9, MRPL10,
SLC25A3, WARS1, AXIN1, RPL18, WDR83, INTS1, MRPS18B, PAICS, NUP58, RTN4IP1, PILRB, KIAA0232, TMA16, NSMCE3, ATP5F1A, WDR33, PSMG1, DPH3, DDX21, KIN, PROKR1, MYBBP1A, MARS2, XPO5, PFDN6,
COX7C, METTL14, SNX21, PRPF38A, LAGE3, DDX18, RHEB, RNASE12, THG1L, EEFSEC, SMARCC2, RPF1, DSCC1, RPP21, TUBG1, SIRT6, WTAP, NHP2, ZNF273, ATIC, EIF2AK4, SCAF4, IL4I1, HEATR1, HOXA13,
PDE12, UPF2, TAF11, SMC3, CMTR2, RBBP4, MED9, TSNAX, MIR3908, ING3, NUP188, TKT, KMT2E, HTRA2, TRMT5, GRIK5, MRPS25, MICOS10, LSG1, RPL14, METTL3, GTPBP8, SMARCC1, PDCD10, MIR17,
GRB2, CTPS1, CRADD, PARD6G, TRNT1, PPIL2, UBE2L3, PPAT, MIPEP, POLR1B, CCND3, ATP6V1E1, SAMHD1, CCT3, TSFM, ARID2, PSMC6, SMARCE1, NSMCE1, MTCH1, MAPK1, YEATS4, MED18, ATP5PB, TXN,
POP5, NGRN, FLAD1, TEX10, UTP18, METTL23, MBTD1, CNOT1, TUFM, PSTK, H3C2, RTEL1, MRPL16, PKD1L1-AS1, ELP1, EEF1E1, COPS9, SOD1, GALM, SLC3A2, PRPSAP1, KMT2A, NPB, DDX10, RBBP5,
MYADML2, TMEM25, HARS2, STYX, SENP7, USO1, LIPC, KCTD4, PPCS, NUDT5, LTO1, CCT2, NHLRC1, MICB, ZNF600, MIR640, DPP9-AS1, PPP4C, RPLP2, FOXK1, NDUFB5, FUCA2, DCAF1, ICE1, SEC61G,
MAU2, UTP6, SEC31A, HHATL, CDC123, ESPN, SMU1, NDUFA3, RANGAP1, PFAS, DDX51, TAGLN2, NCAPH, DLD, NUDCD3, MNDA, KLHL14, NDUFC2, MIR4326, UBTF, BUB1, C8orf76, HESX1, PHPT1, HSP90AA1,
CCT8, HOXA7, DCTN1, NDUFB10, ALMS1, CIC, RNF138, MLLT10, NDUFA9, MTPN, TSEN34, MTF1, AP2S1, TRMT10C, ERAL1, QKI, TMEM161B, PET100, PPP2R3C, DCTN5, GFPT1, KRTAP6-3, EXOSC2, CABP1, SLC4A7,
CASP6, ADRM1, NUBPL, KAT7, CSNK1A1, ESCO2, HIRA, NAGA, SPDYE2, PNPT1, WDR75, SNRPA, UBE2J2, MIR5196, TRAPPC3, ASIP, SAP30BP, PHC2, MEAF6, POLR1C, IRF2BP2, SCO1, FAM181A, NAMPT, ATP1A3,
MRM3, RPE, NDUFAF6, ARIH2OS, NDUFB7, CCNJL, MCM4, RCC1L, ECSIT, SKIC8, PEX6, NUF2, PATZ1, HYPK, YJU2B, PTPN13, MRPL20, MRPS22, CIMAP2, CELF2, METTL5, SMPD4, COP1, CIAO3, DENND2C,
EFL1, MRPL53, GTF3C1, ESF1, PSMC1, POLG2, TEFM, PGS1, SRMS, NOL7, VKORC1L1, FAM218A, SPATA31A7, WDR12, UBQLN2, DLGAP5, B4GALT6, KDM8, PAXIP1, MMP14, DDX1, TTI2, LOC100289561, FARSB, PES1,
B3GNT2, CYP7A1, UQCRQ, RAD21, RABIF, MIR6730, PALM, MRPL4, NCOA2, NDUFC1, CPSF4, VTCN1, SUCLG2, CFL1, WRAP53, PMPCB, ZCCHC8, VPS29, PDSS2, SLC37A2, HES5, ST6GALNAC4, POLR2M, NLE1, BAX,
UBE2R2, NHLH2, NDUFB2, ARAP3, CCDC117, SPTSSA, HSPA8, MRPS16, SNRNP27, PFDN2, DOHH, SDHD, TAP2, PRDM10, ACTL7A, ADCY3, USP5, SMG1, VPS25, NCF2, MIR1183, WDR74, TACC3, KDM4A, CLGN,
TAMM41, MIR3125, EIF5AL1, CASP14, PMPCA, SRPRA, SLC52A2, EIF3B, SGSM3, SMNDC1, SUMO2, MTOR, AATF, RPTOR, MIR6761, PMVK, CRH, CRYGA, RAD50, CCNL1, FH, SEC23B, NRDE2, C17orf107, RPIA,
TMEM258, ZEB2, IL18R1, TBC1D20, SLC2A5, SGF29, KNTC1, HAUS5, CLEC4A, FSHR, RRP1B, FYB1, PIP5K1B, AHCTF1, FOXL3-OT1, ADO, COX18, ARL14EP, DNAJC22, BTF3, OR1L6, AMMECR1, HTATSF1, RPL28, SF3B4,
MIR10B, AHCYL1, DBNL, DDX54, PKMYT1, MTHFD1L, BRIX1, ZNF177, METTL1, PKM, LARP4B, PI4KB, MIR924, RASD2, UQCRC2, ATAD3A, CPSF6, PCF11, PRDM16, MRPL38, NDFIP1, UFM1, GLE1, AIG1, SEMA3E,
MRPS30, TRIT1, ALYREF, RSPRY1, CAMLG, CYCS, DPF2, TRIAP1, GTF2H4, TRMT10A, MRPL52, DEFB123, MLX, ABCF2, BRF1, IGFL1, LMCD1, DCPS, MIR27A, CACNG1, DDT, HSCB, SLC25A31, NVL, SART3,
CDC37, ATP6V1G1, RPS3, CXCL2, APAF1, MILR1, MAL2, MCPH1, PRP4K, C8orf44, SUMO1, H2AC17, DICER1, IPO11, TDRD6, YRDC, EFCAB3, LDLR, BRD2, ALAS1, NDUFAF1, MRTO4, PDRG1, RSPH6A, PURB,
MAGED2, INTS2, AFG3L2, YARS1, CCDC6, HNRNPH1, NUFIP2, SLF1, CACNA2D3, RWDD1, MTA1, DROSHA, PRELID3B, SNAPC3, PARS2, RAD51C, COQ5, PTER, MRPS6, UXT, MGAT4B, TONSL, CCT5, AGAP4, MIR1-1HG,
TBC1D3, PTPRF, RBPJ, RAMP3, CHAMP1, CFAP298, EIF2S1, MEF2D, TCF20, BORCS8, VPS45, LAMTOR5, MS4A13, PREX1, S100A1, DCAF7, KCTD15, EIF3F, ELOA, OR2H2, RAB3C, ZNF207, RAD23A, RETREG2, FOXI2,
TFB2M, RRP12, AMIGO2, OR52B4, CIT, ARHGAP1, KAT8, HSF2, MIR6864, MRPL17, AXL, LURAP1, MTIF2, LDLRAD1, PPIL4, JPH1, MBTPS2, DPY30, METTL17, INTS5, ZWILCH, LYZL1, MTG2, NUBP1, COX16,
COX20, GCLC, ACAD9, SLC25A51, FAM228A, SNRPC, ING2, CCDC34, RPS4X, NDUFS6, SRP68, ZNF837, ADD2, ALPL, NGDN, AACS, C16orf95, EIF2B4, EIF3A, OCA2, CINP, MRPL28, ADIPOR2, ACD, PTPN20,
NT5DC2, KLHL6, SPX, H2BC12, URM1, EIF4EBP1, SDAD1, NCOA5, CDC16, PNKP, STARD6, FDXR, DUSP12, SORCS3, OR8H3, PPIH, HELZ, CCNK, TEN1, SLC22A8, RCE1, ANKRD10, SARS2, OR2M5, SLC25A26,
RPL29, CACNG7, NDRG3, KMT2B, LRCH4, PABIR1, RLN2, GSTA3, VCPIP1, CHCHD2, UBE2Z, KARS1, LPGAT1, CENPBD1P, CEP85, ETV7, ARFGEF1, UQCRFS1, LIM2, DUSP23, FARS2, CHCHD10, BRF2, NDUFAF5, SNRNP48,
SLC39A6, ZNHIT2, CTDSP2, EXOC2, HELLS, RPUSD4, NLRC3, OR8A1, JRKL, COXFA4, ACP4, EVX1, SCGB1A1, TOMM22, DNAJA3, NDUFA1, CPNE2, MIR4781, IFNGR2, PNO1, TEKTL1, NDUFAF4, DNAJC9, VMA22, PIDD1,
ST7L, QRSL1, TSPYL5, DHRS4, SUV39H2, STYXL1, MRPS9, LIAS, GRM2, AMIGO3, DMP1, PPCDC, STEEP1, RTL4, TIMMDC1, RNF187, YTHDF3, SATL1, PDF, TAFA4, OLFM2, IL15, ASAH2, MRPL41, LARP6,
TTC5, SLC16A1, GABPA, HLA-V, ZNF223, NCOR2, TAF10, POLR2B, PVALB, NDUFB1, BLTP2, SLIRP, ACTR2, TMX2, PEX1, PMP2, HRH1, KRT82, HIBCH, AFF3, SNF8, MMD, IREB2, PSG4, PCYT1A,
FITM2, NFRKB, LRPPRC, COBL, EIF2B1, CARS1, RPL15, APOH, ZNF32, LY6H, COA6, WDR7, SURF6, MRRF, HHEX, UBE2V2, TMEM231, DRAXIN, ABCA4, WWP2, CYB5B, MRPL15, NOL12, PBX2, ECT2,
CD52, ACSL4, HVCN1, HROB, NOS3, CDK2AP1, AFG2A, FAM53A, DDX28, TRIM28, ATP6V1D, RECK, MAPKAPK5, FANCM, ACTG1, MAP2K5, RND1, KISS1, ANO9, MAX, CCDC146, RP1L1, NHLRC3, SH3BGR, MRPL47,
ARHGAP44, RCC1, BOLA3, UQCRB, OR1L8, MIR6871, CSAD, USP42, RICTOR, RNASEH2C, RNGTT, TP53BP1, GEMIN2, DNMT1, AURKA, NDUFC2-KCTD14, CDYL, MAPK8IP2, NOD2, CT55, NOL6, C6orf136, RBIS, BBS9, ANAPC4,
ATP5IF1, ZXDA, DERL1, IL5RA, NDUFS3, PPP2R1A, ENDOD1, ETV3L, QPRT, ABHD3, HIPK1, EFCAB13, TTBK2, MIR4663, SLC17A2, FAM221A, CDC42BPG, RPL36AL, MIR877, RSPH10B2, MIR550A1, PCCA, MLIP, KDELR3, RASSF7,
ANAPC13, EMX2, PLA2G4E, ADCY7, TMEM220, GATD1, POFUT1, NOSIP, BEND3, APBB1IP, IFNA16, TRUB2, SHC2, JPT1, BSDC1, CALB1, PQBP1, HSPE1, MCMBP, ISL2, CSNK2A3, ZNF12, WFDC9, VPS28, COPB2,
NUP214, HSPA12A, AMH, ZNF385D, H3C11, GEMIN4, LIPT1, PYURF, PARP1, CCDC85A, LHX8, RNF19A, KALRN, OCSTAMP, OARD1, ACTL6A, NOP10, RPUSD3, CTU1, DPPA3, TCEAL5, SHANK1, TAS2R38, ZCCHC3, ATP6V1A,
AURKAIP1, NR2C2AP, WASL, IPO9, HECTD1, ABHD11, MORF4L1, CIMAP1B, PLXDC1, FGF2, TFAM, PCNX3, TMEM74, P2RY2, LRRC8B, CYS1, NDUFS7, BAZ1A, XRN2, ESRRG, IRX1, SF3A1, TEX13A, PELO, TPM1,
RTCB, CHST9, MTFR1, STX18, BATF3, CCDC157, ABRAXAS2, BBS2, SHOC2, CSE1L, BRSK2, PDGFA, ENSA, ZNHIT3, IL6R, POLE4, ATN1, CTNNBL1, KRT84, EXO1, MACC1, SORBS3, PRKACA, SLFNL1, EYA4,
HAUS4, CCDC88B, CDSN, ZDHHC5, UXS1, RGS16, BCCIP, INMT, TIGD4, SEC24D, STRC, CDPF1, PNMA1, DPP9, TTLL4, DISP2, CNOT12, TCTN2, EXOSC5, GPR132, MIR665, MIR6894, CEBPB, OR1J4, ZFP92,
MRPL30, NPBWR2, POT1, C6orf118, GSC, ALG10, DLL4, PRKRIP1, OIP5, DNAAF10, RNASEH2B, SLC25A1, MRPL12, KCTD2, SBF1, ID2, LAMTOR2, MIR548AX, H3C13, TIMELESS, ZMAT5, NQO1, TMEM150A, CGGBP1, SNTB1,
INSYN2B, GNL2, FAM170A, MARVELD2, TGIF2LX, MRPS31, ICA1, ZNG1A, OR2T29, IL33R, DYNLL2, METTL16, HARBI1, SRM, SLC25A32, DRD5, SAE1, SCRT1, GPR88, TRAPPC10, VMA12, TPRKB, TUT4, NRG3, COX5B,
ZDHHC16, SMCP, RECQL, RAD51, UTP14A, MAP3K19, G6PD, STXBP5, EPPK1, POLDIP3, BMP2K, FAM13A, RNF40, HDIP1, TRIM60, HTR3D, FRS2, ABCG1, NTM, RMP24, PPM1B, PCMTD2, FOXC2, COG6, RPL36A,
NCF4, FBXO2, PLEKHO2, PTRH2, PCDHB5, CFHR4, PPA2, PAEP, TRABD, SLC35H1, FLCN, OR5P3, DRC2, SSX2IP, CAMK4, HADHB, MTMR14, NUP88, YME1L1, GNB1L, VPS52, HOXA3, ZNF354B, CCN3, GZMK,
GLRA1, CILK1, RAD52, IFT25, COL1A1, ARR3, NKX2-3, GTF2IRD2, CEP131, LRRC38, COQ7, ANKRD42, KCNJ4, SOX9, HYDIN, ADRA2A, MOSPD3, KLF14, KCNIP4, VPS54, KCNIP2, STK17A, MOXD1, FRMD4B, HBS1L,
PHF3, CD247, SORCS2, HES4, ATAD2, ACSBG1, MCUB, LYSET, CITED4, PTAR1, HMGCS1, TREM1, CHD9, KLHL29, BCAT2, FLACC1, FAM114A2, POM121L2, FCGR3B, LARP1, OR52M1, FAM120B, SLC4A11, COX8A, CDX1,
PEX3, ZNF570, PTPN22, NTPCR, CLEC1B, UBXN7, CUX1, AGO4, USP38, LIPA, RNF214, EEF1A1, NLRP4, TAF1D, RBM33, SOCS2, DNAJC2, FAM209B, CLEC12A, RPN2, CTF1, SLC6A17, GMCL1, MIMS2, REC114,
OR2M2, C11orf52, MTIF3, OR13G1, ASB17, EFCAB6, MCAT, GRIN2B, JRK, UBQLN1, UBQLN3, ADGRA1, DGLUCY, KLRB1, LCN8, TRIM50, SLC6A6, MFAP4, TBCC, PSMG3, TFRC, PFKFB3, NDUFB8, DYNAP, CD24,
TAF1L, GPR173, TIGD2, REXO1L1P, NOX4, TRAPPC1, MYL1, SLC38A5, FGF6, MDFI, SENP1, CNTN2, KDM5B, EPHB1, LY75, FKBP4, FOXRED2, ABT1, COQ3, ITGB4, TEX46, MBIP, EIF4EBP2, LSAMP, SPDYE4,
GPR15, CYP4F11, SNRPB, SEC14L1, TMEM106B, EFHC1, PHYHD1, ABHD4, CALML4, MLANA, RFC1, PDS5A, C19orf12, ANXA4, ZNF25, FZD2, TGS1, SLC31A1, CAND1, DMRT2, UTS2R, AKAP5, TADA2B, GOLM1, KLHL2,
ITGB6, ATP6V0A4, PKNOX1, LCLAT1, MRPS18A, MMRN2, MYF5, LRRC41, GRAP2, GJA10, CLDN17, DRC9, RLF, ZMYM3, MAGEB4, LUC7L3, PPP1R15B, DPP6, CXCL14, FBF1, MRPL48, RMI2, ASCL5, PLEKHA1, C7orf57,
OTOP3, CELF1, PMM2, ZNF616, IRS2, DMAC1, ZBTB46, TMEM63B, PSG9, FXYD5, DGCR8, TRPM2, DENND4A, INSL6, MALSU1, THEMIS2, STK11, PRDM13, SLC16A7, C9orf78, MAFK, AFF2, TMEM128, CACUL1, MYPOP,
TEC, PHOSPHO1, TXNDC17, NPEPPS, RHEBL1, SAGE1, PPP1R37, TUB, ALX4, ICOS, RANBP1, CLEC16A, DOP1A, TAS1R1, CRYBA4, TERF1, ADAMDEC1, GP2, EMILIN2, PTPN5, DST, ELAC1, DNAJC25, PHIP, ANAPC1,
SEC11A, SAR1A, CNBP, LRPAP1, CROCC, C11orf42, SERPINA7, MSC, IMPA2, DVL2, H2AC25, BRD9, TMEM191C, CRY2, HDGFL2, HTR3E, ANO8, MRPL14, RPS25, FAM216B, LMNA, PCBP1, TRABD2B, DNAJC11, TP53TG3
